Organism: Homo sapiens
Source: Harmonizome dataset CMAP Signatures of Differentially Expressed Genes for Small Molecules
Set type: small molecule perturbation
Association: gene-small molecule associations by differential expression of gene following small molecule perturbation
Measurement: gene expression by microarray

Increased expression (99):
- MOCS1 (molybdenum cofactor synthesis 1)
- SNN (stannin)
- GCNT1 (glucosaminyl (N-acetyl) transferase 1)
- TGFB2 (transforming growth factor beta 2)
- MZF1 (myeloid zinc finger 1)
- RBM19 (RNA binding motif protein 19)
- PAX5 (paired box 5)
- PIDD1 (p53-induced death domain protein 1)
- HAP1 (huntingtin associated protein 1)
- TEX261 (testis expressed 261)
- PXN (paxillin)
- MCF2L (MCF.2 cell line derived transforming sequence like)
- RPS6KA2 (ribosomal protein S6 kinase A2)
- NIPAL3 (NIPA like domain containing 3)
- UBE3A (ubiquitin protein ligase E3A)
- YY2 (YY2 transcription factor)
- KITLG (KIT ligand)
- SPSB1 (splA/ryanodine receptor domain and SOCS box containing 1)
- BTBD7 (BTB domain containing 7)
- RNF2 (ring finger protein 2)
- ZBTB44 (zinc finger and BTB domain containing 44)
- ARNT (aryl hydrocarbon receptor nuclear translocator)
- HBS1L (HBS1 like translational GTPase)
- STX7 (syntaxin 7)
- LAMB3 (laminin subunit beta 3)
- ARHGEF4 (Rho guanine nucleotide exchange factor 4)
- YIF1B (Yip1 interacting factor homolog B, membrane trafficking protein)
- H1-4 (H1.4 linker histone, cluster member)
- IFI6 (interferon alpha inducible protein 6)
- PAOX (polyamine oxidase)
- KREMEN2 (kringle containing transmembrane protein 2)
- RPL23AP32 (ribosomal protein L23a pseudogene 32)
- ING2 (inhibitor of growth family member 2)
- TIMELESS (timeless circadian regulator)
- SLC7A8 (solute carrier family 7 member 8)
- KANSL1L (KAT8 regulatory NSL complex subunit 1 like)
- NECTIN3 (nectin cell adhesion molecule 3)
- WNT10B (Wnt family member 10B)
- RNF19B (ring finger protein 19B)
- PIGN (phosphatidylinositol glycan anchor biosynthesis class N)
- GM2A (ganglioside GM2 activator)
- FAXDC2 (fatty acid hydroxylase domain containing 2)
- MEG3 (maternally expressed 3)
- DHX34 (DExH-box helicase 34)
- KCTD7 (potassium channel tetramerization domain containing 7)
- WDR55 (WD repeat domain 55)
- TRAF2 (TNF receptor associated factor 2)
- GYG2 (glycogenin 2)
- CUEDC1 (CUE domain containing 1)
- SH2B1 (SH2B adaptor protein 1)
- HDAC7 (histone deacetylase 7)
- DAPP1 (dual adaptor of phosphotyrosine and 3-phosphoinositides 1)
- NCOA2 (nuclear receptor coactivator 2)
- NGLY1 (N-glycanase 1)
- PPIA (peptidylprolyl isomerase A)
- SPTAN1 (spectrin alpha, non-erythrocytic 1)
- TBX19 (T-box transcription factor 19)
- TDRKH (tudor and KH domain containing)
- IFITM1 (interferon induced transmembrane protein 1)
- PSD4 (pleckstrin and Sec7 domain containing 4)
- CAMK2B (calcium/calmodulin dependent protein kinase II beta)
- TREX1 (three prime repair exonuclease 1)
- ZNF862 (zinc finger protein 862)
- HOXC10 (homeobox C10)
- SOS2 (SOS Ras/Rho guanine nucleotide exchange factor 2)
- E2F4 (E2F transcription factor 4)
- TACSTD2 (tumor associated calcium signal transducer 2)
- S100A8 (S100 calcium binding protein A8)
- ZDHHC14 (zDHHC palmitoyltransferase 14)
- FUT7 (fucosyltransferase 7)
- GAS7 (growth arrest specific 7)
- NRSN2 (neurensin 2)
- PAK1 (p21 (RAC1) activated kinase 1)
- STARD3 (StAR related lipid transfer domain containing 3)
- PPP4R4 (protein phosphatase 4 regulatory subunit 4)
- NRL (neural retina leucine zipper)
- CDC42EP2 (CDC42 effector protein 2)
- INPP5B (inositol polyphosphate-5-phosphatase B)
- LTBP2 (latent transforming growth factor beta binding protein 2)
- MC1R (melanocortin 1 receptor)
- RASSF1 (Ras association domain family member 1)
- EPM2A (EPM2A glucan phosphatase, laforin)
- ZMIZ2 (zinc finger MIZ-type containing 2)
- LMNA (lamin A/C)
- TPMT (thiopurine S-methyltransferase)
- RHOBTB2 (Rho related BTB domain containing 2)
- COMT (catechol-O-methyltransferase)
- PCSK6 (proprotein convertase subtilisin/kexin type 6)
- MAP4 (microtubule associated protein 4)
- RIN2 (Ras and Rab interactor 2)
- WASL (WASP like actin nucleation promoting factor)
- LHX6 (LIM homeobox 6)
- PLEKHO2 (pleckstrin homology domain containing O2)
- PIM2 (Pim-2 proto-oncogene, serine/threonine kinase)
- ATF7IP (activating transcription factor 7 interacting protein)
- PCDH9 (protocadherin 9)
- MAP2K5 (mitogen-activated protein kinase kinase 5)
- NFKB2 (nuclear factor kappa B subunit 2)
- RFXAP (regulatory factor X associated protein)

Decreased expression (99):
ABCA12, ACTL8, ADAM15, ALOX12P2, ALS2CL, ATG2A, BAG4, BEX4, BGLAP, CABYR, CCDC121, CCNO, CCP110, CEMIP2, CENPT, CILK1, CPAP, CTDNEP1, CYP1A1, DEAF1, DNAJB2, DNAL4, DYRK3, EIF5A2, ELOVL4,
EPB41L5, ERCC4, ERCC5, F3, FAAH, FAM131A, FCHO1, FER, FRK, GBP2, GCNT2, GPATCH3, GTF3C5, HPS6, HSD17B11, IPO8, IREB2, IRF1, IRF2, KCNK12, KIFAP3, LOC390998, LRFN3, LSM14B, LZTR1,
MAB21L4, MANBA, MAP3K20, MAPKBP1, MAST3, MBNL3, MINDY1, MPI, MSANTD2, MTNAP1, NCS1, NECAB3, NEK11, NT5E, NXPH4, ODF2, PAIP2B, PIK3R2, PIP5K1C, POLH, PRSS22, PTPN13, RAB30, RAB3D, RANBP17,
RAPGEFL1, RASAL1, RCBTB1, RECQL4, RHPN1-AS1, RTL10, SEMA4A, SGCG, SLC25A21, SLC46A3, ST3GAL5, TBC1D17, TBC1D19, THRAP3, TMC5, TMC7, TOP6BL, UBQLN4, ULBP2, USP20, XAB2, ZNF250, ZNF770, ZSCAN26

Set: cefoxitin-3477
